# BD-45-WH14_0.01uM

Organism: Homo sapiens
Source: Harmonizome dataset NIBR DRUG-seq U2OS MoA Box Gene Expression Profiles
Set type: drug perturbation
Association: gene-drug perturbation associations by differential expression of gene following drug perturbation
Measurement: gene expression by RNA-seq

Dose=0.01uM, HC067047, TRPV4 gene inhibitor targeting TRPV4 (Novartis, 2742550)

Increased expression (2):
RPS14, FES

Decreased expression (4):
ITGA7, DAPK3, ZNF740, EXOC7

Link: https://pubchem.ncbi.nlm.nih.gov/compound/2742550
